# CRCGN017_MCF10A.WT.HP_24H:C11

Organism: Homo sapiens
Source: Harmonizome dataset Carcinogenome Chemical Perturbation Carcinogenicity Signatures
Set type: small molecule perturbation
Association: gene-small molecule perturbation associations by differential expression of gene following small molecule perturbation
Measurement: gene expression by L1000 assay

lg100268 3.33 um perturbation at 24 h in MCF10A.WT.HP (Carcinogenome)

Increased expression (11):
PLS1, TCFL5, ABHD6, ABHD4, OLFML2B, ACLY, TBPL1, KDM5A, MSRA, PLAC8, DPY19L4

Decreased expression (26):
- PCNA (proliferating cell nuclear antigen)
- TES (testin LIM domain protein)
- S100A8 (S100 calcium binding protein A8)
- RGS2 (regulator of G protein signaling 2)
- KRT14 (keratin 14)
- ITPA (inosine triphosphatase)
- MAVS (mitochondrial antiviral signaling protein)
- IDH3B (isocitrate dehydrogenase (NAD(+)) 3 non-catalytic subunit beta)
- TMEM230 (transmembrane protein 230)
- SNRPB2 (small nuclear ribonucleoprotein polypeptide B2)
- DDRGK1 (DDRGK domain containing 1)
- EPB41L1 (erythrocyte membrane protein band 4.1 like 1)
- CTF1 (cardiotrophin 1)
- ZNF133 (zinc finger protein 133)
- CDS2 (CDP-diacylglycerol synthase 2)
- HS2ST1 (heparan sulfate 2-O-sulfotransferase 1)
- PANK2 (pantothenate kinase 2)
- STXBP2 (syntaxin binding protein 2)
- DDR1 (discoidin domain receptor tyrosine kinase 1)
- ATRN (attractin)
- SNX5 (sorting nexin 5)
- PRSS22 (serine protease 22)
- LRRC41 (leucine rich repeat containing 41)
- TM9SF2 (transmembrane 9 superfamily member 2)
- TPD52L1 (TPD52 like 1)
- CRNKL1 (crooked neck pre-mRNA splicing factor 1)
